Streptococcus pneumoniae TIGR4_human_pharyngeal epithelial cells_GDS3041_microbe:20
Homo sapiens, Enrichr library Microbe Perturbations from GEO

Study: GDS3041
Set type: genes differentially expressed after infection
Resource: http://www.ncbi.nlm.nih.gov/geo/

Up-regulated or higher (362):
NDRG1 SEC11A GEM TGIF1 CDKN1A MORF4L1 PRDX4 CTSV SERPINB2 TRIB1 KRT17 SAMTOR RHPN2 PPP1R15B TNFRSF1A EZR SEM1 ZFAND5 ARRDC3 TSPAN13 TNFAIP8 SRP9 CXCL3 RBM4 TNFRSF12A
CAPNS2 YWHAZ ZNF217 FAM110C CYP1B1 CLDN4 GABARAPL3 PLAAT4 HNRNPK NQO1 UCA1 LIF COX16 FTH1 ATF4 PIM1 KLF6 DUSP4 SERTAD1 ARL6IP1 PCLAF INAVA TMEM14A DSP NPTN
TP53 ADIRF YBX1 CDKN1B GGCT SERPINH1 LOC100288985 GNB2 SPATA24 AP2S1 BHLHE40 BTG1 SETP4 KLF4 TKT LBH RPL22L1 HSPE1 RPA3 KRT13 IGFBP3 BEX3 UBE2E3 ALYREF RARS1
GPX1 ALDH3A1 EHF HSBP1 POP5 RPS29 TXNRD1 PPP4C ATP5PB CD55 NPC2 STIP1 ZNF367 CD63 PTMAP5 KRT18 HMGB2 TM9SF2 COX7A2 MIR22HG UBE2S DUSP10 ZFP36L1 NAMPT RPS9
JUNB SPRY2 CCN2 ID2 NHERF1 TENT5A CCNL1 SPINT2 SOWAHC PRDX1 CHKA PSMC6 CDIPT MIR4435-2HG MRFAP1 PTHLH MRPL28 DCXR BIRC5 DUT TSC22D1 SNHG8 GLUD1 SNHG1 RIPK4
CXCL2 BSG CSRNP1 ALDH1A1 MT1HL1 VEGFA PPP1R15A S100A9 ZNG1A SKIC8 EPHX1 CD24 S100A16 NR4A1 DUSP6 GNG10 JUND CFAP20 CXCL8 TPI1 EIF1 EIF5A PSMB5 RNF149 SLC38A2
PNRC1 PLK2 CNN3 MAFF OAZ1 OVOL1 CHIC2 CBX4 SNAI2 NME1 CDH1 PMAIP1 NEAT1 IDI1 FOXQ1 AREG SNRNP40 CRABP2 RPL34 CCL20 EBPL ENC1 RPL39 SUMO2 PPT1
HES1 F3 AGR2 COX5B MOAP1 CUTA SEMA4B NCOA7 TM4SF1 IRF2BP2 ADRB2 GPR87 HMGN3 PPIC DUSP2 SNHG6 CCN1 BLCAP IER3 PSMC3 GPRC5A FOS FGFBP1 KLHDC3 MYC
RND3 SELENOW SNRPD3 MALAT1 CXCL1 EPB41L4A-AS1 YWHAE S100A6 IRS2 JUN SRSF9 GADD45B B3GNT5 TXN ERRFI1 PLAC8 DAD1 COX6C IRF2BPL RRM2 RPS8 RHOB LRATD2 UBE2C GDF15
EDN2 FOSL1 NFKBIA KRT8 PHLDA1 CETN3 UGCG CEBPD FOSB H19 MCL1 CKS2 RPN1 PPP1CA PSMA6 CORO1C SEC61G TMEM60 FKBP2 TMSB4X DNAJB1 ATP5PF ARF4 BANF1 IL6
BCAP31 TNFAIP3 FABP5 AKR1C3 H4C3 EGR1 ERH CARD16 COX7B SLPI VMP1 BZW1 RAP2B KLF5 THOC3 NR4A2 PSMB6 GOLPH3 SLC71A3P GADD45A AQP3 UHRF1 GPX2 TRMT112 KCTD11
NFIL3 RGS2 ZC3H12A H1-0 EMP1 TIPARP PDCD10 SIK1 IER2 KRT4 MAPK6 PFKFB3 PKM DUSP1 SLIRP CDK1 PARK7 POMP DDIT4 RPL3 TOB1 KLF10 SERINC1 RPL13AP6 TBCA
GCLC S100P TCEAL8 CLK1 SOD1 HIGD1A COXFA4 PIM3 EDN1 POLR2E KRT5 SCHIP1 SELENOF KRT19 HNRNPC IER5 B3GNT2 FOXC1 ELF3 COX7A2L CYP51A1 COX7C ID3 SSR4 MALL
TFPI2 LY6E SNRPB SAT1 COX8A ZFP36 ADM ANXA5 RPL23 PPIB HCAR3 CEACAM6 DCAF6 NFKBIZ PRDX6 EPHA2 ATF3 PTGS2 EMC4 SGK1 TMED2 ANKRD37 PRRG4 NDUFA1 DUSP5
GNAI1 PSME2 DKK1 ZFP36L2 HERPUD1 PSMA4 ITM2B CITED2 AKR1B10 RPL28 AMOTL2 ADAMTS1

Down-regulated or lower (238):
RPLP0, LOC728825, RPL22, BCAT1, HSPA8, MYOF, EPRS1, RPS13, NBPF9, RPL21, PDP1, NDUFB4, TLCD3A, NBPF15, IFIT1, GEMIN6, NIPA2, MT-CO2, FTH1P5, IGFBP7, RPL5, TRIP13, MCM7, EIF4EBP1, CD44,
GEMIN4, PTTG1IP, RBBP7, RPL10A, MCM3, MMP7, RPN2, IFI27, SET, NIBAN1, SCRN1, THBS1, NOL8, DHX33, TNFRSF21, ALDH1A3, CTSA, PFDN1, OAT, EIF2S2, ITGA2, IFITM1, SLC7A11, CAPRIN1, GDA,
CST6, RPS5, RPS18, MRPL15, NOP58, ABCE1, SLC38A1, MT-ND4, SRSF7, RPS27, MT-ND3, HSPA5, WARS1, TMEM45A, PTMA, PALLD, MIR1244-3, KTN1, ADAR, DKC1, TIMM9, MT-CO1, C3, MT1E, RPL11,
PSAT1, LSM7, DTX4, RPL6, NME1-NME2, RCC2, DNTTIP2, HSP90B1, YWHAB, TUBB6, FRMD6, ADORA2B, SLC7A5, TMEM138, HLA-C, CPSF4, MT-ND2, HJURP, ZNF286B, CYC1, S100A11, NOP56, FST, TUBB3, MT-ATP6,
NARS1, EFR3A, MMP10, GARS1, ANXA8, RPL35, RAN, IRF9, STARD7, LGALS1, IFITM3, SEMA3C, EEF1A1, BIRC2, CRIM1, CDC42EP3, SLC25A5, CEBPZ, ANKRD49, TGFBI, LAMB3, RPL7A, NAT10, EIF5, ARPC1B,
XPOT, IFIT3, IFITM2, PLAU, RPL8, DNAJA3, DTX3L, FHL2, FJX1, RPS26, THAP12, DIO2, RPS3, PNPT1, ITGB6, TJP1, SEPTIN9, RPL27A, FXYD5, MMP1, NXN, TMEM14C, RAC1, MAT2A, TAGLN2,
CRYBG1, AIMP2, SLC1A3, FASTKD3, ADIPOR2, PTPRK, NOL11, AARS1, MET, SCD, FADD, PRPF8, HSP90AB1, MX1, ZNF146, EIF3I, COXFA4L3, LRRC47, BASP1, QSER1, AMIGO2, FSAF1, CKS1B, MARS1, ITGAV,
CYP24A1, SACK1D, RPL7L1, CYFIP1, TRIM44, SNRPD2, NOMO2, MMP13, IARS1, NCOA4, LOC100505584, RPL36A, NDUFS6, PMEPA1, CWC15, CAPN2, RPS14P3, UBE2L6, ACTN1, ALCAM, MRPL3, AJUBA, LCN2, DBF4, TMSB10,
RBBP8, ASNS, NBPF14, PLAT, MYO1B, GSTP1, LASP1, TALDO1, FTL, LAPTM4B, ANP32B, EPCAM, EEF1G, SRSF2, PHB2, PPIA, POM121C, PRSS23, MRPS24, UQCR10, MT-CO3, ACTB, PARP4, TTC19, CAV1,
ACTN4, ANXA2, MIF, CCT2, VAMP3, F8A1, FAM220A, IL7R, RPS2, IFI16, TUBB4B, TPT1, LGALS3BP
